# WDR12

Organism: Homo sapiens
Source: Harmonizome dataset CM4AI KOLF21J CRISPRi Gene Perturbation Atlas
Set type: gene perturbation
Association: gene-gene perturbation associations by differential expression of gene A following perturbation of gene B
Measurement: gene expression by RNA-seq

WD repeat domain 12. This gene encodes a member of the WD repeat protein family. WD repeats are minimally conserved regions of approximately 40 amino acids typically bracketed by gly-his and trp-asp (GH-WD), which may facilitate formation of heterotrimeric or multiprotein complexes. Members of this family are involved in a variety of cellular processes, including cell cycle progression, signal transduction, apoptosis, and gene regulation. This protein is highly similar to the mouse WD repeat domain 12 protein at the amino acid level. The protein encoded by this gene is a component of a nucleolar protein complex that affects maturation of the large ribosomal subunit.[provided by RefSeq, Dec 2008] (NCBI Entrez Gene Database, 55759)

Increased expression (333):
TAOK1, RAB35, CCDC181, COIL, EDEM3, SAYSD1, WBP2, CPNE2, JRK, NTS, KIAA0319, AVIL, MYNN, KDF1, RTN2, FEZF1, WDR77, HECA, KANK2, IGFBP5, ZNF502, ZNF492, FRMD3, ZNF700, RHOF,
EME1, PLCE1, DERL1, DHX37, LINS1, DEMA1, ZNF419, TMSB15C, CCDC191, CTSB, CCDC82, POMT2, GPAM, RPN2, CORO1B, TNFAIP1, GSPT2, ZBTB1, PTRH1, TMEM126A, ZNF684, NIN, TAFAZZIN, IL4R, SULT1C2,
N4BP2, GPN1, CARD10, HYPK, ADCK5, ROGDI, DDX28, SLC6A9, LRRTM3, MUTYH, EPAS1, DNAJC6, MYT1L, EIF1AD, TMPRSS11E, SLFN11, OPRD1, RASL10A, PHPT1, PLEC, KLHDC8B, PKNOX2, SLC44A4, OSBPL7, MEF2B,
MEF2C, KCNMB3, CBY3, ADAD2, PSCA, TRPV4, CA14, ZNF554, FBXW9, EHHADH, KIF25, MYBPC2, SPAM1, NUP54, C5orf63, ATG9A, SERPINF1, GPLD1, SOX15, NPIPA2, SLC35B2, ZBTB49, ZNF616, H3C6, GNGT2,
BTBD6, ALDOA, OXSR1, ROPN1L, ZNF527, PUS10, MYH3, SEC63, SEMA4C, VCF2, HEYL, PAN2, KRT86, ADD3, JCAD, TTLL13, H4C1, H3C4, H2AC7, H3C7, TENT5D, H4C9, PLAAT5, KICS2, INKA2,
CFAP210, PIERCE2, H2AC13, PLPP1, SKIC2, PACC1, CRPPA, CNIH2, GTF2IRD2, RDH5, RNF212B, RABEP2, CATSPERD, LDHAL6A, GOLGA6L4, ZSWIM8, LRP10, PPP1R42, TRIM68, MLPH, MAP1LC3A, IFIT5, IL1RAPL1, FEZ1, SLC4A11,
TBX5, MYOT, PIWIL2, ZNF442, SYT16, CNTN5, ZNF689, BEST1, NPIPB6, DNAL4, STARD6, ITPR3, BCKDHA, VPS54, RGS20, TMEM179, NARS2, FURIN, SPDYE6, OR3A2, RNFT1, WFDC3, ADAM7, TAC4, TMEM204,
SH2D4A, TAF7L, MAGEE1, TMBIM1, NEDD8, OR2F1, SEC14L2, TEKT3, FAM219B, MTUS2, MTUS1, CNKSR1, EFCAB8, ME3, HTR2B, FBXL5, APBA1, UNC79, BAIAP3, JAKMIP3, TMCC2, FNDC1, CCL26, PSD, ZNF57,
GHDC, RAB40B, PMM1, SYN1, DDX25, KLK10, KCTD16, KCTD12, LDLRAD2, MAGEL2, ABLIM3, GLT8D1, PLA2G2A, ADCY10, CDADC1, C2orf81, SHANK3, ODC1, ENO4, ADRA2C, RAB33B, PSMB8, CFAP126, CHPF, FBXO48,
DCDC2B, INF2, TEX11, IGF1, RELA, MTCP1, SIRPA, NEIL1, GLRB, SIGLEC16, FERMT3, VAV1, PLAC8, PLCD1, CDH20, ABCG2, C3orf70, CLCN4, VIPR2, ZNF644, WNT5A, PXDN, GPRC5C, ANGPTL3, TARDBP,
ZC3HAV1L, TAS2R46, CYP7B1, FAM227A, XYLT2, RADIL, AKTIP, MAP4K1, IQSEC3, TMC4, BEGAIN, CAND2, CHRNB4, RNF32, DNAJB7, RTEL1, ST8SIA5, FEM1A, TSHR, OGFOD2, FXYD3, ISLR2, DBP, FGF19, PAPPA,
MAPK13, PDGFRL, PPEF1, DNAJC27, MCF2, TMEM154, MPV17, STARD10, RGN, TSPAN18, ZMYND12, WNT2B, SUPT7L, ZNF671, SH2D3C, DIPK1B, TARS2, IZUMO2, STAG2, RRAGB, ZFAND6, WIPF2, MLF2, BICRA, SLC35A5,
UROD, CLHC1, VEGFA, SYPL1, UBXN1, ARMCX3, DNM1L, PWWP3A, SMAGP, WASHC1, TM2D3, THNSL2, KCTD11, ZSCAN2, PTAFR, CCDC90B, TSSC4, EPHB6, SYNGR3, GNAZ, BAP1, ATXN1L, OPA3, SMCR8, TRIM9,
AK5, ERMARD, RGPD2, YWHAZ, TLN2, CHMP2A, HEATR1, COX20

Decreased expression (217):
GINS4, UNC13A, TRIM22, DIP2A, MRPS22, MAGEF1, EFHC1, VPS72, DHX8, ACVR1, RNF121, SSBP4, DCPH1, PEX14, MAP2K5, EPM2A, CENPU, SESN1, FAF2, NTAN1, GALNT11, NR2C1, NXT1, UBLCP1, WDR5,
KRT19, SHCBP1, AKR7A2, GAPVD1, TUG1, CHORDC1, USP4, RIC3, ACAD9, ZNF286A, ING5, SPTSSA, DPYSL2, MRPS7, LMO7, TBK1, AIF1L, ZNF850, CRIPT, TRIML2, MYO5C, DGKE, SART1, CENPO, KLHL24,
PHLDB2, LACTB2, SRA1, ZNF512B, OSGEP, PEX7, PEX26, STK38, PDE3A, TRNT1, EIF4G3, NECTIN3, ELP1, CXCL6, MACIR, CYBC1, ADH5, FAXC, GCC1, PIGL, CDIN1, TMEM128, SGO1, NAXE, GPR27,
ZSCAN30, POP5, NDUFS5, LZTS2, PCOLCE, NFIL3, E2F8, MRPS28, CYB5B, TVP23C, COG3, USP49, LRGUK, TSEN15, OLFM1, DRAM1, NFIA, PEX19, RPL10A, MAN1C1, NHEJ1, RHOQ, ZNF746, NR3C2, COG4,
ITGB1BP1, WFDC2, SMIM11, SPATA7, SLC25A24, NMRK1, FHL1, PRIMPOL, PFKL, ANP32B, ARL1, CELSR2, CLYBL, CPEB4, ARL6IP1, GALNT10, TRIM24, PICK1, VPS25, MGAT2, EPHB1, YME1L1, TMEM164, PYCARD, FHOD1,
SRD5A3, POU5F1B, NEK4, SCHIP1, SMAD7, RBFOX1, EXOC3, KCTD10, LRRC37A2, TSPAN14, MPC1, ADCY3, ETFA, TRIM13, ZNF195, TRABD, PHF13, TRMT1, GTF3C3, NFYA, ZRANB1, DNPH1, SMIM26, ABCB7, NENF,
TMEM91, FHDC1, CDIPT, SCRN2, NCOA4, IFNGR1, NCKAP5L, UPF1, NEK3, PLEKHG3, ITGA2, MAP3K5, ILKAP, PPP2R3C, ZDHHC5, PDRG1, MED6, HEXA, STRIP2, NF2, GEMIN6, MX2, ATAD3A, C4orf46, TMEM150A,
ZBTB2, RACGAP1, PASK, SDK2, FBXL18, SLC44A5, FAM174B, MED19, TPMT, ADAT2, BAMBI, GPM6A, SUSD5, IGSF8, AREL1, ZSWIM4, WDR76, CYP27C1, NUF2, STK11, ADAT1, HEATR3, MIPOL1, HEATR5A, SENP1,
SOX12, SUZ12, ZDHHC14, LATS1, EIF4A3, ARF5, PRKAR1A, MAPK8, CTNNB1, ZNF814, ITGB3BP, RASGRF2, RPAIN, TAF1D, RTRAF, ETV6, NDUFAB1
